Set: LM-1685-207
Species: Homo sapiens
Database: Harmonizome dataset CMAP Signatures of Differentially Expressed Genes for Small Molecules
Set type: small molecule perturbation
Association: gene-small molecule associations by differential expression of gene following small molecule perturbation
Measurement: gene expression by microarray

Increased expression (97):
PKNOX2, ABCA5, CYB561, ESR1, HTR4, MIR9-1HG, HLA-DOA, ZNF277, PDHA1, MBNL2, LUZP1, FXR2, BRF1, MTARC2, TCF7, FOSL2, ST3GAL2, QSER1, ZMYM2, SLC7A11, HOMER3, STAM2, PARG, GDF3, ABCG1,
CBFA2T2, CD2AP, DENND3, CSH2, BRAF, ADM, ARVCF, COX5B, PLXNB1, RPUSD2, RBL2, IGHM, PVALB, GNAS, PRDM14, A4GALT, ARFGEF2, CACNA1H, RNASE1, CKMT2, TMEM53, SLC25A14, SNRPF, RABL3, PHC1,
MTR, MPHOSPH9, ARR3, ABCD4, FOXRED2, RALB, PTPN2, MT1F, NHEJ1, ARMH3, WDR41, ERCC1, TMEM161A, PLEC, MYT1, TCF3, INSIG1, DST, ICOSLG, CLDN15, SLC30A1, TRAPPC14, CSTF2T, AGL, INPP4A,
STX12, SGSM3, WRAP53, RPLP2, DSG3, MIPEP, TBX10, IDO1, BBOF1, LINC00574, B3GAT3, KCNS3, ENOX2, RETREG1, IL13RA1, RNF121, CLIC4, H2BC5, ERCC4, ZNF93, MAST2, SMYD5

Decreased expression (97):
INE1 CHST8 FBXL15 MT4 IGFALS TPSD1 SOD3 MCM9 MLN RAMP1 ATAT1 KCNC4 WNT10B OCEL1 NT5C GRIP2 CRELD1 GLS2 SCML1 KDM7A PCOTH HHLA1 H3C12 CLBA1 E4F1
NTNG1 SCN10A CUZD1 TG PRKCE LRRC37A3 SUZ12P1 EPX ZNF189 NKX2-5 NPIPB15 FGF16 ABCA3 SERPINA4 RND1 RINT1 GPATCH3 LMTK1 BDKRB2 BGLAP PRMT3 IL15RA SLC28A3 TRAC MON1B
ASIC4 INO80D CCNJL PIPOX CD34 CYP26A1 JOSD1 TRMT13 RECQL4 NISCH IL2RG ZNF562 ZNF586 RPAP2 CTSF TUBA3D PEX12 IL22RA1 PAX1 PDZD7 SLC41A3 TLN1 RNF39 TOP6BL GCKR
TGM5 KCNN1 CENPM PLEK2 SPTBN5 CPN1 TBC1D17 FANCF MAST3 SLC29A3 CNTN1 KCNA1 HSF2BP SNX10 REM1 EPHB6 IGKV1D-13 ARHGAP10 RNF141 MAB21L4 KRT13 GALR3
